# AD-90-PA45_0.01uM

Organism: Homo sapiens
Source: Harmonizome dataset NIBR DRUG-seq U2OS MoA Box Gene Expression Profiles
Set type: drug perturbation
Association: gene-drug perturbation associations by differential expression of gene following drug perturbation
Measurement: gene expression by RNA-seq

Dose=0.01uM, Carbamoylcholine, Cholinergics targeting CHRM1, CHRM5 (Novartis, 2551)

Increased expression (13):
- RPL31 (ribosomal protein L31)
- FAU (FAU ubiquitin like and ribosomal protein S30 fusion)
- APRT (adenine phosphoribosyltransferase)
- C19orf33 (chromosome 19 open reading frame 33)
- NDUFA11 (NADH:ubiquinone oxidoreductase subunit A11)
- RPL38 (ribosomal protein L38)
- UBE2C (ubiquitin conjugating enzyme E2 C)
- COX7C (cytochrome c oxidase subunit 7C)
- RPL18A (ribosomal protein L18a)
- MRPL52 (mitochondrial ribosomal protein L52)
- RPS7 (ribosomal protein S7)
- VCX2 (variable charge X-linked 2)
- LGALS1 (galectin 1)

Decreased expression (6):
- MRPL46 (mitochondrial ribosomal protein L46)
- PPP1R16A (protein phosphatase 1 regulatory subunit 16A)
- TRIM11 (tripartite motif containing 11)
- TLCD3A (TLC domain containing 3A)
- NFKBIA (NFKB inhibitor alpha)
- GNB2 (G protein subunit beta 2)

Link: https://pubchem.ncbi.nlm.nih.gov/compound/2551
